GSE239688 2 V 5 CANAGLIFLOZIN HUMAN
Homo sapiens, Enrichr library RummaGEO DrugPerturbations 2025

Study: GSE239688
Set type: genes differentially expressed after treatment with a drug or compound
Resource: https://rummageo.com/

Up-regulated or higher (1498):
AKR1C2 CTAG2 IL1R1 CENPN NCAPD3 GSTA4 IVNS1ABP CDH10 SELENBP1 GATA2 TUB NECAP1 ZNF648 IRX3 JPH3 RMND5B RUNDC3B PGAM5 CORO2A GABRB1 HENMT1 KRABD2 LRRN1 MRPL13 CALML4
PRELID1 NCR3LG1 GNG4 KANK3 WBP11 PTPN18 EPHX2 GTF2A1 PCDHA3 USP47 PROC NPM2 LNX1 SAXO6 TSPAN1 DDX11 VWA5B2 PLXDC2 CDC45 SLC4A10 GABARAPL2 C1QL4 LRIG1 SESN3 COX15
DPPA5 BRI3BP AASS HLA-DQB2 LIN54 MCM5 AGPAT5 STAT5B PTGDS DCTN6 ZNF582 FIG4 TMEM45B HEXA CALHM2 RGL3 COBLL1 CHRNB1 SARNP MMP15 KLK15 EME2 PREX2 BICDL1 MB
UMPS ANG UBE2H CBX7 DOCK8 ZNF394 PRDM13 SLC27A2 TFPI CTAG1A CARD8 FGF11 LIPH POMK TAPBPL MYO5B CCNB1IP1 ZNF512 ACY3 ATPAF1 PLEKHA6 HIBADH TPD52L1 DOP1A UGT8
PARD6A DHRS2 FA2H DCAF11 HDIP1 PLA2G3 ESCO2 HBQ1 CFAP91 GPAT2 SHMT2 TRIT1 SYNE3 PXMP4 ECH1 HSD17B8 SLC47A1 EPS8L1 ATF7 PLA2G4F FHIT UBAP1 VPS37A SMIM19 SLC3A2
PLA2G6 RADX DCP2 ZFY TKFC MMAB THAP5 PARM1 DDI2 TRIM24 PON1 CHRNA2 P3H4 ADSS1 ENOX1 KLHDC9 NPTX1 CSAG1 EEF2K AQP3 TTLL12 CD9 TMED4 CCDC186 ADAM22
AIMP2 FAM174B SLFN11 SFMBT2 KREMEN2 NPRL3 MEGF9 TSPAN8 CDH24 HINT3 SYT7 AZGP1 EZH2 PGC SELENOM TMEM198 BCL11B TXNRD2 RAB11FIP4 COL25A1 IL17RB NXF2B SHC2 HIP1 GALNT15
LRRC8A C5 AP1S1 CDK19 LARP1B CLMN PLGRKT ZBED5 CENPS-CORT TBPL1 IPO9 TXN2 SLC35F1 STIM2 DNALI1 CDKN1B ACBD7 PHLDA2 PCDHGB1 NKX2-3 SYK FRAS1 NDUFA5 SUSD2 SFXN1
GALNTL6 CYP51A1 ATN1 TMEM106C NAPSA SPRYD4 EGLN3 SRFBP1 YBX2 CCDC184 TDG PIK3R3 DMTN ABCG2 PLPPR1 GRIN2D HES7 KLHL9 ZDHHC23 SLITRK2 NXPH4 PPP1R7 MMP24 TRIM35 SLC2A13
CKB SLC25A37 MCPH1 LRP2 GPT2 TTF2 GGCT ERICH1 SEL1L3 SLC19A2 ATP6V0B AREG ORAI3 MPDU1 DENND2D LHFPL3 CCDC57 NEURL1 RBMY1B PAK4 TEDC2 METRNL CARD16 SACK1F HPDL
ERLIN2 ELF5 GIT1 GLYATL1 AVL9 PEG10 VWA7 RHBDD2 IGF2BP1 ARX RPL22L1 UNG KLRF1 RAD50 NEMP1 BRD1 ATP8A1 SCAPER UNC79 GLB1L2 RPP25 RHOU NRAS ANKH KDM6B
MRPS27 AMPH NRN1 EIF4B GDNF CAMK2B EPM2AIP1 ENOPH1 SRD5A3 AKAP11 CAMK2N2 PEBP1 TBC1D24 PMEPA1 POU6F1 GPR162 KCNH4 MEIOC CBFA2T2 REXO5 PLCXD1 MYLIP GLYR1 PTBP3 ZNG1A
FAM20B GFRA1 PPP3CA AGAP2 GPT KCNQ4 PPP1R3B PCDHA4 WDR24 PTCD1 PTPN6 MMUT SULT1A1 ESRP2 EPN3 ECI1 TACC2 OXCT1 GALNT11 CERS1 HSD17B11 KDM5A LARP7 NECAB3 ATP6V1B2
GPR35 FKBP4 CCDC25 SCGN PRSS16 TSPAN14 SMIM14 RFC2 CSRNP1 DNAJC6 ALDH6A1 TOMM20 ZNF568 TMEM129 MYNN EMC9 ZNF862 INPP5J LAMC1 TOPORS DDIT4L MDH2 LOC100533997 SCRT2 IRF6
CTNNA1 GPRIN3 VAMP2 ZBTB5 C1orf210 STUB1 CDHR5 ALDH1A1 KBTBD11 HNF4G APLP1 RINL PTPRG NRARP FGFR3 PPWD1 BICDL2 ALDH3A2 ONECUT2 PPP6C SETBP1 ANKRD24 GSTO2 ENTPD4 PAPSS1
SPTBN4 NQO2 GSTA3 ZNF829 TIRAP SEC11A XAGE1A KLF9 ZNF768 DNAJA3 MARVELD3 ITGB5 HMBOX1 PHF21B GIPC3 NDUFB10 ZNF98 SIL1 NDUFC1 HPN TRPT1 MZF1 CCND1 RAB11FIP3 UBE2T
HRH3 TFCP2L1 PLEKHJ1 RC3H1 YWHAE TMTC1 PJA2 MFAP3 MAGEA3 ZNF506 ENTREP2 CD2AP KDF1 CYB5R5 LNX2 PTPRB LIMK2 MPZL3 COMTD1 CELF6 RNF185 ZFP36 LRP5 SLC2A12 ASAH1
BSN MYO6 AIMP1 ATXN7L3B ITGAV GPRIN1 DHRS13 ICA1 RASGEF1A CDT1 MYCL MYC MTERF4 DCXR TBCA ALG5 RAB2A POU3F3 PLPP3 PRSS21 TPBGL RIMS3 TFR2 C12orf57 IQSEC2
BEX5 MATCAP1 KLF15 GABRA2 STAT5A TLE3 PFKM CLU STXBP6 COX5A PTPRN2 CFC1 NOM1 GLYAT SLC25A25 CASZ1 EML2 QNG1 BSCL2 CGN SYT5 FKBP5 NAA60 PSTPIP2 MCM10
WDR72 TCAF1 CHRM4 EIF1AY IRF2BP1 NIPSNAP3A SAMD11 LSM4 ST6GAL1 AK7 RAD51AP1 IGFBP2 MDM2 FUBP1 PRSS41 ZG16B ADCYAP1 MARS2 MAN1C1 CAVIN1 TNS2 CHGB CT45A10 ZNF385B SPIRE2
EDEM3 NAB2 SMC3 CS RBM47 ACADS MRPL15 RNF144B TLCD3B TMEM116 NCAM2 GUCY1B1 GRIN3A NAGLU DENND1C MRPS14 NIPAL2 TDRD3 MFSD11 RHOT2 SLC7A2 MCL1 SLC29A2 SH3GL2 HOOK1
PODXL2 SLC7A5 CBX5 GSE1 PCDH7 ULK3 CEBPG RASIP1 IDH3A INTS10 SCNN1A MIGA2 PEX5 RTN1 CRB3 KAT2A FANCC POTEB3 NUCKS1 TMT1A ACO2 GGT7 CCKBR HSD3B7 ELOVL6
MYO1A NALF2 COQ4 TMEM265 SCIN CNTRL TMEM183A DOLPP1 DECR2 CRACR2B GDF15 TCN2 ZNF681 DGKQ ADRA1A ARID3A POLE GOSR1 SSX3 CENPH KIFC2 CABP4 ALPK3 SYNGR3 ABCA3
NRSN1 TIMM17A CRYL1 GHR RAPGEF5 SNAPC5 SOCS4 SDR42E1 BICRAL NPPC CNTFR ZNF518A ADGRL2 PAQR4 ENPP5 CYFIP2 ACHE SARM1 MTUS1 COL9A3 CAMTA2 DOK4 CARMIL2 FZR1 SORBS2
PPIP5K1 ISYNA1 LOC102724560 MYO19 SYN1 ALX4 ZNF771 SLPI SPATA31C2 YBX3 AIFM3 TNKS RELL2 DMRT3 ARID4B LDHD ID2 HSPA2 NR4A1 CPLX2 PROM2 PYCR2 SUDS3 PDE3B RCOR2
AMOT ERBB3 HOXB8 TRIM3 CAB39L BCL2 KIAA0040 WDR17 CKMT1A SLCO2A1 CCDC78 GALT B3GALNT2 KDM5D HBA1 BEND3 LRSAM1 KLKB1 PBLD SYT17 ECHS1 HMGB2 ARNT2 SNX22 OSBP
PLEKHA4 RAMP1 SOX5 ARFGEF3 COBL BSPRY BCAM RNF208 MYEF2 RASA4B ZMYND11 MAGEA4 CUEDC2 FXYD3 NKX1-2 LUC7L2 SLCO5A1 GALC PYM1 KLHDC8A SPIDR ETFA SLC13A3 PACSIN1 SLC12A8
CLIP1 FZD9 ABCA2 ARSD MATK ABAT ENSA GUCY2C TJP3 RUNDC3A WWP2 TP53I11 FLRT3 NUP62CL POU4F2 GSR ATP5IF1 ETNPPL MED12L KIFAP3 MRPS33 CLVS2 CYP4V2 ELOVL2 FASN
MMAA KLK1 MIER3 NCOA4 CRABP1 RPP25L CYCS ZNF260 GTF3C6 KBTBD6 KIRREL2 FBXL15 ELMO3 SMU1 USP9Y MPC1 KCNH2 ACADM TMEM141 FIBCD1 TCTN1 LRRC75B ARHGAP20 MANEAL PTCH1
GABRA3 FOXL2 CDPF1 ARHGDIG USP43 UTY SIGMAR1 BMP8A SREBF2 FAM234B ATP1A3 ARID2 SHMT1 NDUFS7 UAP1L1 ACADSB DDX53 HID1 ABCB6 PTPN20 PCK2 SLC10A7 SMARCE1 MYH14 CPSF4
NKX2-1 RENBP ZNF253 SLIT3 MAGEA2 MAP1LC3A NPAS1 P2RX5 CITED2 SRRM4 SLC38A3 SEMA6A TTC39A SESTD1 FBXO25 FSAF1 TC2N ARHGEF37 ATP5F1D C8orf48 PRKAR2B CHPT1 CES3 SHPRH MED22
ERP44 FBF1 CSRNP2 SCD UCK1 GLB1L RAB5C MARVELD2 SGSM1 NUP58 DHTKD1 UCK2 SEMA4G ZFP37 ALKBH6 PRAF2 FAF1 ZBTB8A ZNF467 MYBPC1 PNCK SBK1 E2F2 ZNF397 ECPAS
ATG4D ARHGAP33 TRIM36 PPP1R9A AGFG2 GLP1R SP8 CELSR3 DIRAS1 COMT MEST PCCB ATP6V1H DCPS SLAIN1 NLRP4 GASK1B KCNS3 FAM219B ARHGAP44 EIF3B MAGEL2 CKMT1B AP3B2 TP53
HOMER2 SEMA4A PPP2CB CDYL2 THNSL2 NKX3-1 FAM149A GUCY1A1 SYTL2 PLPP6 FAM50B FZD5 C2orf72 LARP4B CSAG2 CDK10 SLC25A11 MLF2 ARID1A CCDC74A NLGN1 TOR1AIP1 SACK1G CNKSR2 MCCC1
CMTM4 RNASE4 RRAGD CHRNE NAV1 MAZ NANOS3 RNF227 CRLF3 ZBTB37 ZNF585A SV2A HOPX RAB17 PCDH1 NFIB FAM222B NOLC1 GFI1 MRRF RIC3 PDE4A PRR15L FAM227A PRXL2A
FOLH1 WNT10B FAM222A UNC13A DRC4 MDC1 LETM1 TMEM186 DOT1L RAB3C NBEAL2 TRIM14 LETMD1 NFX1 LHX8 LONRF2 MMACHC SPINT1 MACROH2A1 CPLX1 CREB3L4 SLC25A23 MLXIPL SSH3 GTPBP6
STK33 TMEM178B WDR90 EXOC3L1 SFXN2 MUC13 SCAMP5 CMAS SLC44A4 MIEN1 MYRIP WWC1 BCAT2 ZNF592 GPX7 CAMK2D GADD45G CSAG3 TBC1D12 FANCG NAPB ATOH8 TM7SF2 NDN LIMCH1
ATP8B1 EDA RORC AFDN SAGE1 UBA5 KDM7A COLEC12 BBS4 TMOD2 CBY1 ITPKC ZIC1 EHF ADA2 HAGHL CA10 PDXDC1 NDUFS1 FHIP1A FOXD4 REPIN1 SLC25A29 CRACD FOXA1
FANCF SYT4 TNS1 IDH1 C2orf68 HTR3A PKP3 NEK2 CNTN1 PCYOX1L TOM1L1 CPT1A LRIG3 TUSC3 SLC25A1 GLE1 A1CF ESRRA TBCE MDK SELENOP CPT2 PTPN3 RGS2 DUSP8
CDC42EP3 RIMKLB ZBTB7B EPHA3 PCLO NMNAT2 AP1AR FOXRED2 UBXN2B PAFAH2 MAPK12 ACSL1 RASA4 ECHDC2 MPV17L CBX6 MAP7 MEPCE MDM4 SARAF DOCK3 ZNF704 SIRAL2 TMEM54 GABPB2
PIK3R1 TRPC3 TRAF4 NPNT FUOM HOGA1 TPRN ASPHD1 RTBDN NLN NPR2 PTEN PPFIBP2 RAB24 AKAP9 CDC42BPG ATAD2B STK39 TBC1D30 HSPA12A SNX8 COQ8B SH3BP2 ZNF24 TERF2IP
LIPE RSRC1 NKX2-5 LMTK2 GHITM KBTBD7 SNAP91 SYP TMEM68 LMBRD1 P4HTM CORO1B ZNF790 CLPX ANKRD13B RELL1 UNC13B CBX4 PA2G4 HELLS POLR3E ZNF608 FBXL16 USH1C NEO1
CDC50B ACKR4 GRHL2 ADAMTSL4 VDAC3 SNTA1 ENTHD1 GCHFR TMEM231 POTEI CROCC2 PGBD5 CHCHD7 FLG ZNF728 NEURL1B DESI2 PPARGC1B KMT5A DNAJA4 SMARCA2 COQ7 MANSC1 AP1M2 OR51B4
HMG20B SMARCD2 GK5 PDZRN3 NAPRT NOTCH3 HSPB8 BDH1 KANSL2 AIF1L BRCA1 CADPS2 PAQR6 ARHGEF16 CALM3 CLDN7 RNASEL PIGS CMC2 GRIA2 GNAQ ABCC2 MYO18A HDAC10 TOR1AIP2
POU6F2 PROSER3 MAP3K10 ACBD5 GOLT1A SLC25A4 TK2 CHRM3 PPP1R3E ACTR1B IL17RE WNK2 MCM4 APLN SPATA33 SUMF2 MSH5 RIBC2 STAT3 NPR1 VCX GAS2 MAPK8IP1 SOS1 PCDH20
DNAJC22 VIPR1 GHDC ALDH16A1 KDM4B ST14 DMAC1 GGPS1 ZNF114 NELL2 LARGE2 SMARCD3 PRR14L GLS2 ELF3 RPS2 PAIP2B GRK3 SLC67A1 SLITRK1 SVIP PITPNA VSTM2A ASPNAT TMTC4
MARK1 MIER2 HRK MLST8 MINDY2 ACTR3B ABHD11 ENTPD2 CACNA2D1 ATAD1 SLC68A1 SLC7A8 LONP2 MAGEA12 HADH OBSCN ZNF595 CNTNAP2 ADGRL1 ATP6V0A1 TYW1B BCL2L2 UGDH MINDY4 NEK9
MCRIP2 HSPD1 SLC60A2 CHRNB2 KIF13B TSPYL1 CENPM MPZL2 WDR18 HES6 HOXC13 FZD1 ATP5F1B MAT1A MLLT6 PTMS SMPDL3A PPP1R12B CNOT7 RND2 ATP6V0E2 XPO7 MAPT ACY1 CPE
ELAPOR1 CENPV TRABD LEF1 TPR SMPD3 TMBIM1 SSBP2 CHEK2 SRCIN1 ACTMAP TMEM143 POPDC1 ARVCF SNCG C1orf116 ADAMTS19 ID3 MAPK11 TENT5C CCDC28B ZBTB10 FANCI FTO FOS
NBR1 TSPOAP1 BAZ2A ASMTL ZBTB42 FHDC1 KCNQ5 ATG10 PKMYT1 INSM2 ZNF257 LDHB EFNA3 MCCC2 ZNF268 SYT12 PTPMT1 GAREM2 NDUFS2 MYO1D SREBF1 RAP1GAP STMN3 SYNE4 PER1
LOXL3 HMGCR SGSM3 GGACT EFNA1 PIM3 SECISBP2 KIF16B CRAT SEZ6 ATP12A SRRM3 PTK2B CXADR TREX1 PLIN5 GABRB3 HOXC10 TUBGCP6 ICAM5 FOXRED1 LPGAT1 SSX2B ADM2 FECH
MAPK8IP2 RAB3IP ATF3 NLGN4Y COG7 RIMS2 AMER3 TMEM107 MOAP1 AJM1 SMC1B RNPEP CLDN3 MAPKAPK5 FBXO41 ZNF276 ZNF507 SLC4A2 ADAP2 OR1F1 ERVMER34-1 GRID1 DYNLRB2 ZBTB8B ESRP1
MEGF8 ZFP3 METTL25B RAB19 GABRA1 SNX4 CDK5R2 LLGL2 MED11 MAGEA1 SLC6A17 MCEE DEPTOR CDC42SE1 HCN3 PXMP2 C2CD5 METAP2 CALCB ZNF789 SINHCAF SMAD9 CACNA1B NME3 EPS8
TOX3 RASEF CTSF CCDC125 ZNF100 TBX3 VPS36 FGD4 AFF3 SLC17A7 CTSH NUP188 DAZAP2 ADCY6 CPNE7 CHGA TNFRSF10D BBC3 MCUR1 ZNF502 PAFAH1B3 TLDC2 BLOC1S1 RBL2 NPDC1
DHX58 GCAT HOXB7 TSPYL4 YEATS4 SH3GLB2 MAPRE2 NPTXR ZNF607 COX7A2 CACNA2D2 GSTZ1 ACACA ATP5F1A ADGRB1 ELFN1 ADGRB3 CTDSPL KIF21A MISP3 BEX4 SLC26A3 BCKDHA KCNA6 DNM1L
FDFT1 PRR13 PLEKHH3 PAXIP1 DHFR SMAD7 SPATA2L ZNF429 BEX2 APTX STOM MERTK BAG1 LIN9 PDIA2 DENND1B DCTN3 RIMS1 HCN2 TTI2 ATXN2 SACK1B NAT16 HOXC12 KLHL8
LRBA HAPSTR1 MPC2 TMEM38B BCOR HSD17B4 PVR TBX18 TNFSF15 CARD14 ADPGK PLEKHM3 SNTG1 GKN1 PTPRZ1 NUP205 RALGPS1 NT5C ZMAT1 ERAL1 GON4L CLUH CNNM1 FGFBP3 MXD3
SMDT1 PXYLP1 GPR158 ZNF891 SRMS SRGAP2B ALG11 C6orf132 LRRC51 XKR7 CXCL16 KIF12 CREBL2 MYORG COQ6 NLRP1 ROGDI SLAIN2 ABCA7 FMOD DLST NDUFA9 ACER2 SEPTIN3 CLN8
UNC119B NAALADL2 PCDHB6 RLN2 ZNF726 SNAP25 KCNC4 HECA ITPRIPL1 KAT8 FRMPD1 HGD SMIM20 LTAP1 NUPR1 ARPIN-AP3S2 SUCLG1 PLPP5 TLCD1 CACYBP ID4 TMBIM6 ZNF43 MFSD2A PCYT2
KCTD9 PCDH8 UQCRC2 ZNF140 PLEKHA7 GABRB2 STYK1 ELOVL7 CHDH CFHR3 CCDC167 FIGNL1 LONRF1 DCAF12 PHB2 CISD3 ARHGEF39 SLC39A6 ZNF48 MAFB SNRNP35 PBK KCTD13

Down-regulated or lower (1165):
ABCD1, ABHD8, ABI3BP, ABLIM3, ACKR3, ACOT7, ACOT9, ACP6, ACSL4, ACSS2, ACTG1, ACTN1, ADAM19, ADAM8, ADAMTS1, ADAMTSL3, ADARB1, ADGRE5, ADGRF1, ADISSP, ADORA2B, ADPRH, ADRA1D, ADRB2, AFAP1,
AFMID, AGPAT4, AGPS, AGRN, AHDC1, AHNAK2, AIFM2, AJUBA, AK1, AKAP12, AKT3, ALDH1A3, ALDH7A1, ALS2CL, AMIGO2, AMOTL1, AMOTL2, AMPD3, ANKRD13A, ANKRD29, ANKRD40, ANKS6, ANO10, ANTXR1, ANTXR2,
ANXA1, ANXA11, ANXA2, ANXA5, ANXA6, ANXA7, AOX1, AP1M1, AP2A1, AP2B1, AP2M1, APBA2, APBB2, APMAP, APOBEC3C, APOL6, APP, ARF1, ARHGAP23, ARHGAP29, ARHGAP31, ARHGEF18, ARHGEF3, ARHGEF4, ARHGEF6,
ARK2C, ARL4C, ARPC1B, ARPC2, ARSJ, ASAP1, ASPH, ASXL1, ATAD3A, ATF5, ATG14, ATG16L1, ATL1, ATOX1, ATP11A, ATP1A4, ATP2B4, ATRN, ATXN7L3, AURKA, AXL, AZIN1, B2M, B3GNT5, B4GALT4,
B4GALT5, B4GALT7, BACE2, BAHD1, BASP1, BCAR3, BCAS3, BCL2A1, BCL2L1, BHLHE40, BHLHE41, BICC1, BIN1, BIRC3, BIRC5, BLACAT1, BLCAP, BMAL2, BNC2, BNIP3, BNIP3L, BOD1, BOD1L1, BOP1, BPTF,
BRIP1, C11orf68, C19orf33, C1D, C1QTNF1, C2CD2, C6orf62, CABYR, CADPS, CALB1, CALM1, CALU, CAMK2G, CAP1, CAPN1, CAPN2, CAPN5, CARM1, CASP1, CASP4, CASP8, CBL, CBX1, CCDC6, CCDC69,
CCDC80, CCDC85B, CCDC88A, CCDC93, CCDC9B, CCN3, CCNJL, CCNY, CCRL2, CCT5, CD44, CD59, CD99, CD99L2, CDA, CDC42BPA, CDC42BPB, CDC42EP4, CDCA7L, CDCP1, CDH2, CDKL5, CDKN3, CDR2L, CENPI,
CENPL, CEP170, CEP41, CERCAM, CERK, CFH, CGAS, CHN1, CHST11, CKAP4, CLASP1, CLCF1, CLCN4, CLINT1, CLSTN1, CMIP, CMSS1, CNIH3, CNN2, CNN3, COL12A1, COL18A1, COL1A1, COL4A2, COL5A1,
COL6A1, COL6A3, COMMD5, CORO1C, COTL1, COX7A2L, CPNE1, CPSF1, CREG2, CRIM1, CRTAP, CSTB, CTHRC1, CTSA, CTSB, CTSC, CTSZ, CUEDC1, CUL2, CYP1B1, CYP27A1, DBN1, DCAF1, DCAF4, DCAF5,
DCBLD1, DCBLD2, DDOST, DENND3, DERL1, DGAT1, DGAT2, DHRS3, DLG5, DLGAP3, DMKN, DNAAF9, DNAJB6, DNAJC5, DNAJC9, DNPEP, DNTTIP1, DOCK10, DOCK4, DPF3, DRAM1, DRAP1, DSE, DSEL, DST,
DTD1, DUSP4, DUSP5, DUSP6, DUSP7, DVL1, DYNC1H1, DYNC1I2, DYRK3, DYSF, ECD, EEF1D, EFHD2, EFNB1, EGFR, EHD1, EHD4, EHHADH, EIF2AK4, EIF2D, EIF2S1, EIF3C, EIF3H, EIF4EBP2, ELFN2,
ELOC, EMP1, EMP2, ENAH, ENO1, ENTREP3, ENY2, EPAS1, EPB41L1, EPB41L2, EPB41L3, EPHA2, EPHB2, EPN1, ERAP1, ERCC3, ERCC6, ERGIC3, ERICH5, ERO1A, ERRFI1, ETS1, ETS2, ETV4, ETV5,
EXD2, EXOC7, EXT1, EXT2, EYA4, F2R, FAAP20, FABP5, FADS2, FAM107B, FAM168A, FAM168B, FAM171A1, FAM43A, FBLIM1, FBLN1, FBN1, FBN2, FBXL19, FBXO11, FBXO27, FBXO32, FBXO34, FCGRT, FCHSD2,
FERMT1, FGD1, FGF5, FGFR1, FHL2, FHOD1, FKBP1A, FLNA, FLNB, FLNC, FMNL2, FMNL3, FN1, FNDC3B, FOSL2, FOXA2, FOXK2, FOXL1, FRMD3, FRMD4A, FRMD6, FSCN1, FSD1, FST, FSTL1,
FSTL3, FTH1, FTSJ1, FUT8, FXR1, FXYD5, FYN, FZD2, FZD8, GADD45GIP1, GALNT2, GALNT6, GAS2L1, GAS6, GBE1, GDPD5, GFUS, GIPC1, GIT2, GJD3, GLRX, GLTP, GM2A, GMPPA, GNA12,
GNAS, GNB1, GNB5, GNE, GNG2, GNPDA1, GOLM1, GORASP2, GOSR2, GPAT3, GPATCH8, GPR153, GPR161, GPR17, GPR176, GPRC5A, GPRC5C, GRAMD1A, GRB10, GRB2, GRINA, GRN, GSDMD, GSDME, GSPT2,
GUK1, H3-3B, HAS3, HBEGF, HDAC4, HDAC9, HEG1, HES2, HEY1, HIPK2, HIVEP3, HLA-A, HLA-B, HLA-E, HLCS, HM13, HMGA1, HMGA2, HNRNPA3, HNRNPH3, HOMER3, HOXA11, HPCAL1, HRNR, HS6ST2,
HSF1, HSP90AA1, HSPA5, HSPH1, HTATIP2, HTATSF1, ICAM1, IDS, IER3, IFFO2, IFI6, IFITM3, IGF2BP2, IGFBP5, IL11, IL13RA1, IL17RC, IL24, IL32, IL4R, INF2, INHBA, INHBB, INSIG2, IQSEC1,
IRAK1, IRAK2, IRF7, IRS1, ITGA2, ITGA3, ITGA5, ITGA6, ITGB1, ITGB4, ITGBL1, ITM2C, ITPRIP, ITSN1, IWS1, JAG1, JAK1, JMJD1C, JPT1, JUN, KANSL3, KAT6B, KCNAB2, KCNG1, KCNH8,
KCNMA1, KDM1A, KDM5B, KIAA0586, KIAA1217, KIAA1549L, KIF13A, KIF3C, KIF7, KIFC3, KIRREL1, KLF10, KLF6, KLHL20, KLHL21, KLHL5, KPNA2, KPNB1, KRT19, KRT7, KRT75, KTN1, LAMA4, LAMA5, LAMB1,
LAMB3, LAMC2, LAPTM4A, LARP6, LCN2, LDHA, LDLR, LDLRAD3, LDOC1, LGALS1, LGALS3BP, LHFPL2, LHFPL6, LIF, LIX1L, LMO7, LOC102724428, LOXL1, LOXL2, LPAR1, LPAR2, LPCAT1, LPCAT4, LPIN2, LPXN,
LRATD2, LRCH1, LRCH3, LRFN4, LRP10, LRRC20, LRRC38, LRRC59, LRRFIP2, LRRK1, LSG1, LSM12, LTBP1, LUZP1, LY6E, LZTS3, MACF1, MAF1, MAFF, MAGED1, MAGED2, MALL, MALT1, MAML2, MAP1B,
MAP3K11, MAP3K20, MAP3K3, MAP3K9, MAP4, MAP4K4, MAP7D1, MAPK1IP1L, MAPKAPK2, MAPKAPK3, MAPKBP1, MARVELD1, MATN2, MAVS, MAX, MBOAT7, MCAM, MCC, MCFD2, MCRIP1, MED10, MED6, MELTF, MFGE8, MGAT5,
MGLL, MIB2, MICA, MICAL2, MICB, MICOS10-NBL1, MIMS2, MINK1, MKRN2, MLLT11, MLPH, MMP14, MNAT1, MOK, MPG, MPRIP, MPZL1, MRC2, MRPL20, MRPS16, MRPS6, MRTFA, MSANTD3, MSN, MSRB3,
MST1R, MT2A, MTCL1, MTDH, MTERF3, MTHFD1, MXRA7, MYCBP2, MYD88, MYDGF, MYLK, MYO10, MYO1B, MYO1E, MYO5A, MYO9B, MYOF, MYPN, NACC1, NBPF1, NBPF14, NCAPG, NCBP2, NCEH1, NCK2,
NCKAP5L, NCOA3, NCOR2, NDST2, NDUFA11, NEDD4L, NENF, NES, NEXN, NFKBIA, NFKBIZ, NGEF, NGLY1, NHERF1, NHERF2, NIN, NIPA1, NME4, NOL9, NOSIP, NOTCH2, NPAS2, NPC1, NPEPPS, NPLOC4,
NQO1, NR1H2, NRBF2, NRBP1, NRDC, NRP1, NRP2, NSF, NSFL1C, NT5DC2, NTN4, NTSR1, NUAK1, NUMB, NXPE3, OAF, OAZ2, OBSL1, OCIAD2, OPRL1, OPTN, OR2W3, ORAI2, OSBPL6, OSBPL7,
OSMR, OTUB2, OXSR1, OXTR, P2RY2, P3H1, P4HA1, P4HA2, P4HB, PABPC1, PACC1, PAFAH1B2, PALLD, PALM2AKAP2, PALS1, PANX1, PAPSS2, PARD3, PARG, PARP10, PCNX1, PDGFD, PDIA6, PDLIM1, PDLIM4,
PDLIM7, PDPK1, PDS5B, PDXK, PEA15, PEAK1, PEPD, PEX19, PFDN1, PFKFB2, PFKP, PFN2, PGK1, PGM1, PGM5, PHC2, PHF13, PHF19, PHLDA1, PHLDA3, PHLDB2, PIGC, PIK3C2B, PINK1, PITPNC1,
PKN1, PKN2, PKP1, PLAUR, PLCD1, PLCD3, PLCE1, PLCG1, PLCXD2, PLEC, PLEK2, PLEKHA2, PLEKHG5, PLIN2, PLIN3, PLOD1, PLOD2, PLP2, PLPP6, PLSCR3, PLXNA1, PML, PNMA1, PNPLA6, PODXL,
POFUT1, POFUT2, POLR3A, POLR3G, PORCN, POTEF, POU2F2, PPARG, PPFIBP1, PPIF, PPP1R12C, PPP2R5E, PPP3CA, PPP4R1, PPP6R1, PRDM2, PRDM8, PRDX1, PRDX5, PREX1, PRG2, PRKAR1B, PRKCA, PRKCH, PRNP,
PROSER2, PRR11, PRRC2C, PRSS3, PRXL2B, PSEN1, PSMB8, PSMD14, PSMD2, PSMF1, PTDSS1, PTHLH, PTK2, PTK7, PTPN12, PTPN14, PTPN2, PTPRK, PTPRS, PTTG1IP, PXDN, PYDC1, PYGB, PYGL, QKI,
QSOX1, RAB11FIP5, RAB15, RAB34, RAB3GAP1, RAC2, RAI1, RAI14, RALB, RALGAPA2, RALGAPB, RAP2B, RASL11A, RASSF8, RBBP5, RBFOX2, RBM25, RBM3, RBMS1, RCAN1, RCAN3, RCN1, RCN3, REEP6, RELN,
REPS1, RER1, RETSAT, RFTN1, RHBDF2, RHOA, RHOF, RHOG, RIN1, RIN2, RIPK2, RIPK4, RNASEH1, RND3, RNF114, RNF144A, RNF145, RNF182, RNF213, RNMT, ROBO1, ROBO4, ROCK2, RORA, RPE65,
RPN2, RPS6KA4, RPTOR, RRAS, RRBP1, RRM2, RRP1B, RSF1, RTF2, RTN4, RUNX2, S100A10, S100A6, S100A9, SAA2, SAMD4A, SAMD8, SAR1A, SCAF1, SCAF4, SCRN1, SDC1, SDC4, SDF4, SEC13,
SEC14L1, SEC14L2, SEC14L3, SEC23A, SEC24C, SEC31A, SEC61A1, SECTM1, SEMA3F, SEMA4B, SEMA4F, SEMA7A, SEPTIN6, SERPINB6, SERPINB8, SERPINH1, SERTAD2, SGCB, SH2B3, SH2D5, SH3BGRL3, SH3BP5, SH3BP5L, SH3KBP1, SH3TC2,
SHARPIN, SHB, SHPK, SIDT1, SIM2, SIPA1L1, SIRPA, SIX1, SLC12A6, SLC16A2, SLC16A3, SLC20A1, SLC22A17, SLC23A1, SLC25A21, SLC2A4RG, SLC35B4, SLC35E1, SLC35E4, SLC35F2, SLC37A2, SLC38A12, SLC39A13, SLC39A9, SLC8B1,
SLC9A7, SLC9D1, SLCO4A1, SLFN5, SLIT2, SLTM, SMAD3, SMARCA1, SMG8, SMOX, SMPD4, SMURF2, SMYD2, SNAPC1, SND1, SNF8, SNX21, SOCS3, SORL1, SOX12, SOX4, SOX7, SP100, SPAG9, SPART,
SPATS2L, SPEG, SPHK1, SPOCK1, SPRED1, SPRED3, SPRY4, SPSB1, SPTBN1, SPTBN2, SPTLC3, SQLE, SQOR, SQSTM1, SRC, SRGAP1, SRMS, SRPK1, SRPRA, ST3GAL2, STARD9, STAU1, STC1, STC2, STEAP3,
STIMATE, STK10, STK4, STT3A, STXBP1, STYXL1, SUMO2, SUV39H1, SVIL, SYNGAP1, SYNJ2, SYNJ2BP, SYNJ2BP-COX16, SYNPO, SYS1, TACC1, TAF1B, TAGLN2, TANC1, TANC2, TBC1D1, TBC1D23, TBC1D25, TBC1D8, TBL1X,
TEAD1, TENM3, TERF1, TES, TEX2, TFAP2C, TFCP2, TFE3, TFF2, TFPI2, TGFA, TGFB1, TGFB2, TGFBR2, TGIF1, THBS1, THG1L, THSD4, TIAM1, TIMP2, TIPARP, TLE1, TLK2, TLN1, TLN2,
TM9SF4, TMC6, TMCC2, TMED9, TMEM131, TMEM185B, TMEM39A, TMEM43, TMEM44, TMEM63A, TMEM9, TMEM92, TNFAIP2, TNFRSF11A, TNFRSF12A, TNFRSF21, TNIP1, TNNC1, TNS3, TNS4, TOMM34, TOP1, TOX4, TP53BP1, TPBG,
TPD52L2, TPM3, TPM4, TPRG1L, TRAF3, TRHDE, TRIM25, TRIM58, TRIM6-TRIM34, TRIM8, TRIO, TRIP10, TRIP12, TRMU, TRPC4AP, TSEN34, TSPAN15, TSPAN4, TSPAN5, TTC1, TTC27, TTC3, TTC7B, TTL, TTLL11,
TTPAL, TTYH2, TTYH3, TUBA1C, TUBB, TUBGCP5, TWF2, TXNDC5, TXNRD1, TYK2, UAP1, UBE2G2, UBE2J2, UBE2Z, UBL4A, UBR5, UBTD1, UBTD2, UGGT1, ULBP3, UPF1, UPP1, URB1, USP40, UTP18,
UTRN, UVRAG, UXS1, VASH2, VAT1, VCL, VDAC2, VEGFA, VEGFB, VEZF1, VIM, VOPP1, VPS37B, VPS39, VTI1B, WASHC2A, WASHC5, WDR45B, WDR89, WFS1, WLS, WNT3, WNT5A, WNT7B, WWC3,
WWTR1, XYLT2, YAP1, YBX1, YES1, YTHDF1, YWHAB, ZBTB18, ZC3H12A, ZC3H12C, ZCCHC24, ZDHHC3, ZDHHC5, ZFHX4, ZFP36L1, ZFYVE1, ZFYVE26, ZMIZ1, ZMYM4, ZNF106, ZNF134, ZNF185, ZNF217, ZNF248, ZNF251,
ZNF281, ZNF35, ZNF365, ZNF462, ZNF496, ZNF532, ZNF672, ZNF697, ZNF699, ZNF703, ZNF706, ZNF827, ZNRF1, ZWINT, ZYX
